Gene list: GSE179002_3_v_6_caprin1_mouse
Species: Mus musculus (genes given as human orthologs)
Database: Harmonizome dataset RummaGEO Gene Perturbation Signatures
Description: rna seq wt 8h rep embryonic stem cells (escs) alpha amanitin time escs vs rna seq caprin1 ko clone 0h rep 1 embryonic stem cells (escs) alpha amanitin time caprin escs (RummaGEO, )
Study: GSE179002
Link: https://rummageo.com/term-search?q=GSE179002
Set type: gene perturbation
Association: gene-gene perturbation associations by differential expression of genes across RNA-seq samples from NCBI GEO
Measurement: gene expression by RNA-seq

Increased expression (52):
- AGA (aspartylglucosaminidase)
- ALPL (alkaline phosphatase, biomineralization associated)
- VNN1 (vanin 1)
- ABCC1 (ATP binding cassette subfamily C member 1 (ABCC1 blood group))
- RIGI (RNA sensor RIG-I)
- EPB41L1 (erythrocyte membrane protein band 4.1 like 1)
- IER3 (immediate early response 3)
- ZDHHC15 (zDHHC palmitoyltransferase 15)
- RRM2 (ribonucleotide reductase regulatory subunit M2)
- PRKAR2A (protein kinase cAMP-dependent type II regulatory subunit alpha)
- AP3B2 (adaptor related protein complex 3 subunit beta 2)
- CCDC6 (coiled-coil domain containing 6)
- DTX3L (deltex E3 ubiquitin ligase 3L)
- EIF2AK2 (eukaryotic translation initiation factor 2 alpha kinase 2)
- PARP10 (poly(ADP-ribose) polymerase family member 10)
- COL6A2 (collagen type VI alpha 2 chain)
- PLCB3 (phospholipase C beta 3)
- TTC39B (tetratricopeptide repeat domain 39B)
- SOCS3 (suppressor of cytokine signaling 3)
- TAMALIN (trafficking regulator and scaffold protein tamalin)
- JAM2 (junctional adhesion molecule 2)
- CD38 (CD38 molecule)
- COL27A1 (collagen type XXVII alpha 1 chain)
- STRA8 (stimulated by retinoic acid 8)
- SLC39A13 (solute carrier family 39 member 13)
- UHRF1 (ubiquitin like with PHD and ring finger domains 1)
- SPP1 (secreted phosphoprotein 1)
- HEATR5A (HEAT repeat containing 5A)
- TBC1D9B (TBC1 domain family member 9B)
- RAI14 (retinoic acid induced 14)
- SELENOW (selenoprotein W)
- WIPI1 (WD repeat domain, phosphoinositide interacting 1)
- LIFR (LIF receptor subunit alpha)
- TLE5 (TLE family member 5, transcriptional modulator)
- POR (cytochrome p450 oxidoreductase)
- GSR (glutathione-disulfide reductase)
- B2M (beta-2-microglobulin)
- EMILIN1 (elastin microfibril interfacer 1)
- SLC13A5 (solute carrier family 13 member 5)
- PARP9 (poly(ADP-ribose) polymerase family member 9)
- CEMIP (cell migration inducing hyaluronidase 1)
- STAT6 (signal transducer and activator of transcription 6)
- RPP25 (ribonuclease P/MRP subunit p25)
- GSN (gelsolin)
- CCDC88B (coiled-coil and HOOK domain protein 88B)
- IRF9 (interferon regulatory factor 9)
- TBX3 (T-box transcription factor 3)
- SEC63 (SEC63 protein translocation regulator)
- THBD (thrombomodulin)
- TMEM45A (transmembrane protein 45A)
- DOP1B (DOP1 leucine zipper like protein B)
- HOXB1 (homeobox B1)

Decreased expression (13):
- ADGRL2 (adhesion G protein-coupled receptor L2)
- BZW1 (basic leucine zipper and W2 domains 1)
- CDKN1C (cyclin dependent kinase inhibitor 1C)
- CXorf58 (chromosome X open reading frame 58)
- EME2 (essential meiotic structure-specific endonuclease subunit 2)
- EPN3 (epsin 3)
- FDFT1 (farnesyl-diphosphate farnesyltransferase 1)
- GCH1 (GTP cyclohydrolase 1)
- IGF2 (insulin like growth factor 2)
- NCKAP1 (NCK associated protein 1)
- NUP62CL (nucleoporin 62 C-terminal like)
- PHLDA2 (pleckstrin homology like domain family A member 2)
- TRIL (TLR4 interactor with leucine rich repeats)
